BE-37-ZF44_0.1uM
Homo sapiens, Harmonizome dataset NIBR DRUG-seq U2OS MoA Box Gene Expression Profiles

Dose=0.1uM, (1S,2S)-2-({5-[(5-Chloro-2,4-difluorophenyl)(2-fluoro-2-methylpropyl)amino]-3-methoxypyrazin-2-yl}carbonyl)cyclopropanecarboxylic acid targeting LTC4S (Novartis, 122670110)

Link: https://pubchem.ncbi.nlm.nih.gov/compound/122670110
Set type: drug perturbation
Association: gene-drug perturbation associations by differential expression of gene following drug perturbation
Measurement: gene expression by RNA-seq

Increased expression (38):
- TIMM8B (translocase of inner mitochondrial membrane 8 homolog B)
- EIF3H (eukaryotic translation initiation factor 3 subunit H)
- MYL6 (myosin light chain 6)
- RPS16 (ribosomal protein S16)
- NME1-NME2 (NME1-NME2 readthrough)
- VIM (vimentin)
- RRP9 (ribosomal RNA processing 9, U3 small nucleolar RNA binding protein)
- RPLP2 (ribosomal protein lateral stalk subunit P2)
- LGALS1 (galectin 1)
- TAGLN (transgelin)
- RPS5 (ribosomal protein S5)
- KRT18 (keratin 18)
- FBXW5 (F-box and WD repeat domain containing 5)
- ABHD14B (abhydrolase domain containing 14B)
- ATP5ME (ATP synthase membrane subunit e)
- UBE2C (ubiquitin conjugating enzyme E2 C)
- ATOX1 (antioxidant 1 copper chaperone)
- GNAS (GNAS complex locus)
- ZNF90 (zinc finger protein 90)
- NAA10 (N-alpha-acetyltransferase 10, NatA catalytic subunit)
- RPS15 (ribosomal protein S15)
- TNNI3 (troponin I3, cardiac type)
- UQCR11 (ubiquinol-cytochrome c reductase, complex III subunit XI)
- TNNT1 (troponin T1, slow skeletal type)
- MRPL37 (mitochondrial ribosomal protein L37)
- DMKN (dermokine)
- UBC (ubiquitin C)
- RPS29 (ribosomal protein S29)
- C12orf57 (chromosome 12 open reading frame 57)
- ITGB1 (integrin subunit beta 1)
- FAU (FAU ubiquitin like and ribosomal protein S30 fusion)
- PSMB3 (proteasome 20S subunit beta 3)
- KRT81 (keratin 81)
- C19orf33 (chromosome 19 open reading frame 33)
- UQCC2 (ubiquinol-cytochrome c reductase complex assembly factor 2)
- LSM7 (LSM7 homolog, U6 small nuclear RNA and mRNA degradation associated)
- RPL11 (ribosomal protein L11)
- UQCR10 (ubiquinol-cytochrome c reductase, complex III subunit X)

Decreased expression (7):
YBX1, KNOP1, LZTS3, TXNRD1, ZNF337, SART3, MICAL2
